Organism: Homo sapiens
Source: Enrichr library LINCS L1000 Chem Pert
Set type: genes differentially expressed after treatment with a drug or compound
Resource: https://clue.io/

Up-regulated or higher (204):
ABCA8, ABHD4, ACKR1, ACKR3, ACSF2, ADCY9, ADD3, ADIPOQ, ADIRF, AGR2, AHNAK, AKR1C1, AKR1C2, ALDH5A1, APOD, AQP1, ARHGEF3, ARL6IP5, ATP1A2, ATP8B1, ATP9A, AUTS2, AVPI1, BCL6, BLVRB,
BNIP3L, C1S, C3, CALCOCO1, CBLB, CCN5, CCNG2, CCPG1, CD36, CDKN1A, CFB, CFD, CLEC3B, CLIC5, CLU, COQ8A, CPE, CRYAB, CST3, CYFIP2, DAB2, DAG1, DCN, DDR1, DDR2,
DEFB1, DEPP1, DHRS3, DLG5, DLK1, DNASE2, DSP, EFNA1, EPAS1, EPHX1, ERBB3, F13A1, FABP4, FADS1, FAM117A, FAXDC2, FBLN1, FCGRT, FHL1, FOXO4, FTH1, FTO, GABARAPL1, GABARAPL2, GATA3,
GBP2, GDPD5, GLUL, GOLGB1, GPRC5B, GPX3, GPX4, GRN, GSE1, GSN, GSTM3, H2BC12, HBB, HBP1, HEY1, HLA-E, HMGN3, HMOX1, HOXA5, HSPB8, ID4, IFI27, IFITM1, ISYNA1, KIF2C,
KRT15, KRT19, KRT8, LAMB2, LTBP3, LXN, LYVE1, MAGED2, MAP1LC3B, MARCHF6, MDK, MEF2C, MXI1, MYL6B, MYO5C, NBR1, NFE2L1, NR3C1, NUPR1, OBSL1, ORAI3, OSBPL9, P4HTM, PAM, PAPSS2,
PBX1, PBXIP1, PDCD4, PDGFD, PDLIM1, PERP, PHF21A, PHLDA3, PIK3R3, PLCB1, PLEK, PLIN1, PLPP3, PLTP, PLXNB2, PLXND1, PNRC1, PPL, PRKAR2B, PRSS23, PTGDS, QPRT, RAB13, RAPGEF2, RARRES1,
RASGRP1, RBP4, RCN1, RETREG1, RNASE1, RNASET2, RPS27L, S100A4, SELENOP, SEMA3C, SKAP2, SLC16A4, SLC2A1, SLC35E2B, SLC38A2, SLC67A1, SORBS1, SPINT1, SPINT2, SQSTM1, ST6GALNAC2, STC2, STOM, STXBP2, SULT1A1,
SULT1A2, SYNE2, SYNPO, TENT5A, TFAP2A, TFPI, TNNC1, TNS1, TNXB, TOB1, TPD52L1, TRIM22, TSC22D3, TSKU, TSPAN13, TUBA1A, TXNIP, UBE2H, UCP2, USP9X, VAV3, WBP1L, WDTC1, WIF1, WIPI1,
XIST, YPEL5, ZMYND8, ZNF292

Down-regulated or lower (148):
ABCE1, ADRB2, ANXA3, ARHGDIB, ATP11B, BDH1, BIRC5, BOP1, CALD1, CCN1, CCNA2, CCND1, CCNF, CD24, CD44, CDC25A, CDC45, CDC6, CDCA4, CENPU, COL10A1, COL4A1, COL4A2, COL9A3, COTL1,
CSE1L, CXCL1, CXCL8, DBF4, DDAH1, DDX3Y, DKC1, DPH2, DTL, DUSP4, DUSP5, DUSP6, EGR1, EGR3, EIF4EBP1, ELK3, EMP1, EREG, ETV1, ETV5, EXOSC2, EZH2, F3, FAM216A, FBL,
FEN1, FOSL1, GAL, GBP1, GINS1, GINS2, HBEGF, HMGA2, IER2, IER3, INHBA, ITGA6, LBR, LEF1, LMNB2, LSM7, MAD2L1, MAK16, MCL1, MCM10, MCM3, MCM4, MCM5, MCM6, MELK,
MRTO4, MYC, NAV3, NETO2, NME1, NOLC1, NOP16, NOP56, NPM3, NRG1, NT5E, NUP98, NXT1, ODC1, PAICS, PAK1IP1, PBK, PDSS1, PFAS, PFKP, PHLDA1, PHLDA2, PNP, POLE3, POLR1E,
POLR1G, POLR3G, POP5, PRC1, PRKCA, PTGER3, PUS1, PUS7, RANBP1, RFC2, RIOX2, RRM2, RRS1, RXYLT1, SDC1, SERPINB2, SERPINE1, SERPINE2, SIGMAR1, SLC20A1, SLC25A32, SNAI2, SPATS2L, SPRY2, SPRY4,
SRM, SRSF7, STEAP1, STMN1, STOML2, SUV39H1, TACC3, TEX30, THBS1, TIMM13, TIPIN, TMEM123, TMEM158, TMEM97, TNC, TRIP13, UAP1, UBE2S, UCHL5, UPP1, VRK1, VSNL1, WNT5A

Set: LJP006 MCF10A 24H-radicicol-1.11
